Acetohexamide_SW 1271
Homo sapiens, Harmonizome dataset Tahoe Therapeutics Tahoe 100M Perturbation Atlas

Acetohexamide perturbation in SW 1271 cell line (Tahoe Therapeutics)

Set type: drug perturbation
Association: gene-drug perturbation associations by differential expression of gene following drug perturbation
Measurement: gene expression by RNA-seq

Increased expression (100):
GAPDH ZSWIM6 PALM2AKAP2 MACF1 HSP90B1 FMNL2 DST BIRC3 PRKCA FNDC3B HSP90AA1 ATXN1 PLOD2 ZC3HAV1 HMGA2 SLC38A2 NFAT5 SAMD4A HSP90AB1 SQSTM1 IMMP2L AGAP1 INTS6 MBNL1 RUNX1
ITGA2 ANXA2 FTH1 MBNL2 NT5E VIM ABTB2 ERC2 CRIM1 PABPC1 CTNNB1 ANXA1 AKAP12 LPP DENND4A WNK1 IQGAP1 CSNK1A1 NPM1 TRIO IL1RAP ANO6 RALY POTEF HIVEP2
MYH9 BICD1 KIF5B PKM SLC2A3 CTNNA1 ATP2B1 IGF2BP2 ETS1 POLR2A DDX17 SVIL SPAG9 SATB2 MKLN1 HNRNPC CALM2 UTRN GOLGB1 MYCBP2 SPTAN1 DTNA ARIH1 GOLGA4 IRAK2
TBC1D8 YBX3 COL5A1 SMURF2 ASAP2 CD44 ITCH JMJD1C GPRC5A P4HA1 NPAS2 OXSR1 CLIC4 KDM2A UBC PPP1R15A YWHAZ SEC31A OSBPL8 EPAS1 RIGI ZFAND3 ABL2 EGFR ARL15

Decreased expression (100):
- TAS2R14 (taste 2 receptor member 14)
- GPC6 (glypican 6)
- BZW1 (basic leucine zipper and W2 domains 1)
- FBXL2 (F-box and leucine rich repeat protein 2)
- ACER3 (alkaline ceramidase 3)
- IGF2BP3 (insulin like growth factor 2 mRNA binding protein 3)
- UBE2D3 (ubiquitin conjugating enzyme E2 D3)
- ANKRD12 (ankyrin repeat domain 12)
- TCERG1 (transcription elongation regulator 1)
- KHDRBS1 (KH RNA binding domain containing, signal transduction associated 1)
- TAF1D (TATA-box binding protein associated factor, RNA polymerase I subunit D)
- KIAA1328 (KIAA1328)
- TGFBR1 (transforming growth factor beta receptor 1)
- GOLT1B (golgi transport 1B)
- DLG1 (discs large MAGUK scaffold protein 1)
- SLC25A37 (solute carrier family 25 member 37)
- SAR1A (secretion associated Ras related GTPase 1A)
- KIF4A (kinesin family member 4A)
- GOSR1 (golgi SNAP receptor complex member 1)
- ESF1 (ESF1 nucleolar pre-rRNA processing protein)
- PPFIA1 (PPFI scaffold protein A1)
- YEATS2 (YEATS domain containing 2)
- SNRNP200 (small nuclear ribonucleoprotein U5 subunit 200)
- LDHA (lactate dehydrogenase A)
- BDP1 (BDP1 general transcription factor IIIB subunit)
- THSD4 (thrombospondin type 1 domain containing 4)
- TP53 (tumor protein p53)
- ZNF267 (zinc finger protein 267)
- MAPKAP1 (MAPK associated protein 1)
- PPP2CA (protein phosphatase 2 catalytic subunit alpha)
- RAD21 (RAD21 cohesin complex component)
- TXN2 (thioredoxin 2)
- ATXN3 (ataxin 3)
- THOC2 (THO complex subunit 2)
- SPG7 (SPG7 matrix AAA peptidase subunit, paraplegin)
- DIS3L2 (DIS3 like 3'-5' exoribonuclease 2)
- FBXO34 (F-box protein 34)
- NOP58 (NOP58 ribonucleoprotein)
- TLE5 (TLE family member 5, transcriptional modulator)
- FUBP3 (far upstream element binding protein 3)
- LUC7L2 (LUC7 like 2, pre-mRNA splicing factor)
- RPS27A (ribosomal protein S27a)
- NUP98 (nucleoporin 98 and 96 precursor)
- ANO10 (anoctamin 10)
- ARMC1 (armadillo repeat containing 1)
- PRKRIP1 (PRKR interacting protein 1)
- SRPK1 (SRSF protein kinase 1)
- MON2 (MON2 regulator of endosome-to-Golgi trafficking)
- NCAPD2 (non-SMC condensin I complex subunit D2)
- ARPC2 (actin related protein 2/3 complex subunit 2)
- TUBB6 (tubulin beta 6 class V)
- KPNA6 (karyopherin subunit alpha 6)
- BIRC2 (baculoviral IAP repeat containing 2)
- HNRNPA3 (heterogeneous nuclear ribonucleoprotein A3)
- FASTKD2 (FASTK mitochondrial RNA regulator 2)
- HDLBP (high density lipoprotein binding protein)
- SLC25A2 (solute carrier family 25 member 2)
- NR6A1 (nuclear receptor subfamily 6 group A member 1)
- SKIC3 (SKI3 subunit of superkiller complex)
- CREBBP (CREB binding lysine acetyltransferase)
- ZRANB2 (zinc finger RANBP2-type containing 2)
- BTG1 (BTG anti-proliferation factor 1)
- TM9SF3 (transmembrane 9 superfamily member 3)
- KLF7 (KLF transcription factor 7)
- LRRFIP2 (LRR binding FLII interacting protein 2)
- ATAD2 (ATPase family AAA domain containing 2)
- ILK (integrin linked kinase)
- SMC4 (structural maintenance of chromosomes 4)
- PLEKHB2 (pleckstrin homology domain containing B2)
- FANCI (FA complementation group I)
- SP3 (Sp3 transcription factor)
- TPM4 (tropomyosin 4)
- RPL35A (ribosomal protein L35a)
- CENPK (centromere protein K)
- TNPO1 (transportin 1)
- FANCL (FA complementation group L)
- PDCD10 (programmed cell death 10)
- SMG6 (SMG6 nonsense mediated mRNA decay factor)
- ZNF717 (zinc finger protein 717)
- MARCHF6 (membrane associated ring-CH-type finger 6)
- FPGS (folylpolyglutamate synthase)
- KIF13A (kinesin family member 13A)
- RNF169 (ring finger protein 169)
- NCOA1 (nuclear receptor coactivator 1)
- COG5 (component of oligomeric golgi complex 5)
- NCAPD3 (non-SMC condensin II complex subunit D3)
- PPA2 (inorganic pyrophosphatase 2)
- ICA1 (islet cell autoantigen 1)
- HACD3 (3-hydroxyacyl-CoA dehydratase 3)
- NEK7 (NIMA related kinase 7)
- TMEM87A (transmembrane protein 87A)
- FANCC (FA complementation group C)
- KIF3A (kinesin family member 3A)
- COX20 (cytochrome c oxidase assembly factor COX20)
- ARAP1 (ArfGAP with RhoGAP domain, ankyrin repeat and PH domain 1)
- SCAF11 (SR-related CTD associated factor 11)
- STRN3 (striatin 3)
- WDPCP (WD repeat containing planar cell polarity effector)
- SEL1L (SEL1L adaptor subunit of SYVN1 ubiquitin ligase)
- NUP54 (nucleoporin 54)
